Organism: Homo sapiens
Source: Enrichr library LINCS L1000 Chem Pert
Set type: genes differentially expressed after treatment with a drug or compound
Resource: https://clue.io/

Up-regulated or higher (102):
HBP1, CTSL, MVP, WASHC4, TLE1, HECA, PAN2, LOC399491, SNHG32, STXBP1, RNF130, HMOX1, KLHL24, TNFSF10, PKD1P1, GPNMB, H2AC25, CTDSP2, RNF43, PLEKHB1, CCNG2, MT2A, SHANK2, SOX4, MTUS1,
HMGCR, POLR1D, ST6GALNAC2, SQLE, MINDY1, CLDN3, TXNIP, WIPI1, NPIPA1, GLUL, SIGIRR, PRSS8, NOP53, RFX5, STC2, EFNA1, PYCARD, SPATA20, INSIG1, DSP, DDIT4, TPP1, KDM5B, H1-0, BNIP3L,
MT1HL1, SH3YL1, CEACAM6, NAV2, RAB25, DRAM1, ATP9A, EPCAM, PCMTD2, FXYD3, LDLR, PERP, NDRG1, ALDOC, PIK3IP1, BTG1, LSS, SCD, FDFT1, MT1G, ZNF91, LETMD1, IFITM1, S100A14, TRPM4,
RPL31, MT1H, GSE1, EIF4B, CALCOCO1, HOOK2, MSMO1, CDK5RAP3, MT1X, SCUBE2, DBP, NUPR1, CD44, DNAJC12, ERBB3, TSC22D3, RALGDS, SELENOP, MT1F, VAT1, IFITM2, MBTPS1, FOXO4, PGGHG, NR3C1,
ENPP1, HSPA2

Down-regulated or lower (70):
TMEM100, SPRY2, AKR1C2, BTG3, CYCS, PPIF, HSPB8, PCNA, DCTN5, LRRN3, MCM10, ENO1, MAGEA3, AKR1B10, GLIPR1, GALE, GINS2, TUBG1, DNAJA1, S100A8, PCDH9, MAGEA6, MRTO4, TMEM47, NCAPH,
MAP2K3, LPL, HAT1, CCNE2, SLC2A1, NME1, POLE2, RFC2, SNRNP25, MELK, MCM5, PLAT, DLEU1, UCHL3, NOLC1, S100A9, ODC1, HSPA8, FAH, TFRC, FABP5, RAB5IF, RRM2, PSMD14, GPI,
GINS1, COL4A6, CDC6, ME2, MYBL2, FABP7, CHORDC1, GPX2, STRA13, DTL, ZWINT, HSPA14, CDC25A, FEN1, CLU, TUBA4A, AKR1C1, ACOT7, HIGD1A, SEPTIN11

Set: LJP005 MCF7 24H-YM-201636-10
